Gene set: SCAI
Species: Homo sapiens
Database: Harmonizome dataset CM4AI KOLF21J CRISPRi Gene Perturbation Atlas
Description: suppressor of cancer cell invasion. This gene encodes a regulator of cell migration. The encoded protein appears to function in the RhoA (ras homolog gene family, member A)-Dia1 (diaphanous homolog 1) signal transduction pathway. Alternatively spliced transcript variants have been described. [provided by RefSeq, Feb 2010] (NCBI Entrez Gene Database, 286205)
Set type: gene perturbation
Association: gene-gene perturbation associations by differential expression of gene A following perturbation of gene B
Measurement: gene expression by RNA-seq

Increased expression (238):
C2orf78, KLHL6, LY6G5C, SPHK1, PTPRH, LY96, CRYGN, MYZAP, TDRD9, GJA10, CHIT1, THEMIS, ITGAM, BSX, MMP10, COX7B2, ADAMTSL2, DIPK1C, TM4SF19, LYVE1, RFPL2, KIAA0408, ANKRD34C, SIRT2, SLC46A2,
TSGA13, PDIA2, PCDHB6, SPDYE4, ADAD2, FETUB, DMRTC1B, CEP295NL, F7, MISP, TMC3, OR4D9, ICAM2, CDRT15, MAS1, PNLDC1, MS4A6A, GHRH, UBE2NL, KRT78, SPINK14, TMEM217, LCN12, SPNS2, SMIM5,
KCNE4, ACVRL1, PRSS36, LACTBL1, GPD1, PARP3, OR9H1, CLDN14, CCER2, ACER1, ELOVL3, TMPRSS7, IFIT1B, ZNF441, TSPAN4, FAM228A, ST6GALNAC2, AVPR1A, MCHR1, SERTM2, DEFB131A, TMEM225B, CFAP107, PLAAT4, SMIM40,
STING1, NECTIN4, HAO2, LAMA5, UBE2QL1, DSG1, VSX2, IZUMO4, PVRIG, SLC22A11, IL4I1, CXCL14, RHOXF2B, NYAP2, C3orf80, PTP4A1, MSX2, SLC22A8, PXDC1, ZAR1L, C7, GSC, SLAMF6, MYH15, TLR3,
TMCO2, NAPSA, ASTL, CSTA, ZBP1, OR56A3, IGFBP3, ITGBL1, A3GALT2, PCDHGB2, APOF, MORC1, FEZF2, TF, HMOX2, OR14J1, TMEM31, GPR62, LHX5, FCRL1, TESPA1, CFAP47, VWA3A, SPRR2G, TAT,
KCNV1, AGXT2, SHISA8, IRGM, IL36R, NPHS2, SLC6A12, SCML4, QNG1, ACSBG2, AQP7, KCNS2, SUN3, DMRTB1, CYP2C19, IFNK, CLCA2, FKBP1C, GCM2, ATP6V0C, LAMP5, CIB3, BPIFC, ZNF835, PPP1R3G,
VMO1, MAEL, MYDGF, FGF17, LANCL3, FITM1, MYLK2, POTEC, DEFB134, LYPD5, ERP27, GPR142, LACC1, KCNIP3, PCDHA10, GNRH1, ZNG1C, NTNG1, COA4, TMED7, SALL3, AQP5, TSPO, CSF2RA, TNFRSF10D,
ATP1B3, ERG28, ITGAL, CCNH, C6orf132, AK9, C2CD2L, FHAD1, CHRFAM7A, ANO6, PANO1, DDX4, ENTPD3, SORCS1, ANKRD36C, TCF19, PRKRA, SYNPO2, OVOL2, LSG1, KIF18A, MT2A, PGBD4, RGS6, KAT14,
MYOZ3, HERC2, TONSL, BLTP2, HNRNPH1, THOC6, MTMR9, PCIF1, TANGO6, POLR3GL, NARS1, MARVELD3, MARCHF2, LCOR, GPC1, FIBP, SRSF12, IFRD2, DHRS13, GANC, RAB27B, ACSL4, SPATA24, EXOSC2, HASPIN,
GRAMD1B, SUSD6, XPC, COL24A1, YJU2, VIM, E2F8, PDCD2, CLN3, ADPRHL1, TP53I3, NATD1, COPZ1

Decreased expression (105):
- ZNF365 (zinc finger protein 365)
- HYAL1 (hyaluronidase 1)
- SCAI (suppressor of cancer cell invasion)
- FXN (frataxin)
- MYRFL (myelin regulatory factor like)
- BMP4 (bone morphogenetic protein 4)
- SLC38A2 (solute carrier family 38 member 2)
- OSBPL2 (oxysterol binding protein like 2)
- KLHL10 (kelch like family member 10)
- SH2B1 (SH2B adaptor protein 1)
- FAM131C (family with sequence similarity 131 member C)
- EFNA1 (ephrin A1)
- LIF (LIF interleukin 6 family cytokine)
- GPAT3 (glycerol-3-phosphate acyltransferase 3)
- POPDC1 (popeye domain cAMP effector 1)
- TMEM132E (transmembrane protein 132E)
- ACOT12 (acyl-CoA thioesterase 12)
- CLCN1 (chloride voltage-gated channel 1)
- CACNG3 (calcium voltage-gated channel auxiliary subunit gamma 3)
- SPMIP10 (sperm microtubule inner protein 10)
- LCN15 (lipocalin 15)
- ORAI1 (ORAI calcium release-activated calcium modulator 1)
- PLN (phospholamban)
- TREX2 (three prime repair exonuclease 2)
- IMPG1 (interphotoreceptor matrix proteoglycan 1)
- PRRT4 (proline rich transmembrane protein 4)
- FAM43B (family with sequence similarity 43 member B)
- ABCC9 (ATP binding cassette subfamily C member 9)
- ALOX15 (arachidonate 15-lipoxygenase)
- CYP2E1 (cytochrome P450 family 2 subfamily E member 1)
- KCNJ13 (potassium inwardly rectifying channel subfamily J member 13)
- ABCG8 (ATP binding cassette subfamily G member 8)
- EMP1 (epithelial membrane protein 1)
- OR2F1 (olfactory receptor family 2 subfamily F member 1)
- TMEM139 (transmembrane protein 139)
- KLK5 (kallikrein related peptidase 5)
- SDS (serine dehydratase)
- BCL2L15 (BCL2 like 15)
- PLCD4 (phospholipase C delta 4)
- LRRC24 (leucine rich repeat containing 24)
- ACSS1 (acyl-CoA synthetase short chain family member 1)
- RGPD6 (RANBP2 like and GRIP domain containing 6)
- CPED1 (cadherin like and PC-esterase domain containing 1)
- B3GNT4 (UDP-GlcNAc:betaGal beta-1,3-N-acetylglucosaminyltransferase 4)
- MICU2 (mitochondrial calcium uptake 2)
- ZNF710 (zinc finger protein 710)
- TULP2 (TUB like protein 2)
- RBBP5 (RB binding protein 5, histone lysine methyltransferase complex subunit)
- TRABD (TraB domain containing)
- SAMD4A (sterile alpha motif domain containing 4A)
- GART (phosphoribosylglycinamide formyltransferase, phosphoribosylglycinamide synthetase, phosphoribosylaminoimidazole synthetase)
- TUT4 (terminal uridylyl transferase 4)
- ZC2HC1C (zinc finger C2HC-type containing 1C)
- MYCBPAP (MYCBP associated protein)
- CRTAC1 (cartilage acidic protein 1)
- COPS7B (COP9 signalosome subunit 7B)
- PLB1 (phospholipase B1)
- ORC4 (origin recognition complex subunit 4)
- EHD2 (EH domain containing 2)
- ASB18 (ankyrin repeat and SOCS box containing 18)
- PTGR3 (prostaglandin reductase 3)
- CASP6 (caspase 6)
- PIK3AP1 (phosphoinositide-3-kinase adaptor protein 1)
- FZR1 (fizzy and cell division cycle 20 related 1)
- MICAL1 (microtubule associated monooxygenase, calponin and LIM domain containing 1)
- H2AC21 (H2A clustered histone 21)
- AGO1 (argonaute RISC component 1)
- RASGRP1 (RAS guanyl releasing protein 1)
- ARSL (arylsulfatase L)
- CCNF (cyclin F)
- WDR90 (WD repeat domain 90)
- TNFRSF1B (TNF receptor superfamily member 1B)
- MYO3A (myosin IIIA)
- EBF4 (EBF transcription factor 4)
- TCAIM (T cell activation inhibitor, mitochondrial)
- TNFAIP3 (TNF alpha induced protein 3)
- MOB3A (MOB kinase activator 3A)
- CEMIP2 (cell migration inducing hyaluronidase 2)
- GEMIN6 (gem nuclear organelle associated protein 6)
- TYW1B (tRNA-yW synthesizing protein 1 homolog B)
- MAX (MYC associated transcriptional regulator X)
- HS1BP3 (HCLS1 binding protein 3)
- WDCP (WD repeat and coiled coil containing)
- RALB (RAS like proto-oncogene B)
- STAM (signal transducing adaptor molecule)
- FBXO44 (F-box protein 44)
- RAB6A (RAB6A, member RAS oncogene family)
- DYRK4 (dual specificity tyrosine phosphorylation regulated kinase 4)
- OR52A1 (olfactory receptor family 52 subfamily A member 1)
- ADCY5 (adenylate cyclase 5)
- DOCK1 (dedicator of cytokinesis 1)
- RBFA (ribosome binding factor A)
- TRIM52 (tripartite motif containing 52)
- CAND2 (cullin associated and neddylation dissociated 2 (putative))
- CCDC47 (coiled-coil domain containing 47)
- SLC25A29 (solute carrier family 25 member 29)
- MACROD1 (mono-ADP ribosylhydrolase 1)
- AKT1 (AKT serine/threonine kinase 1)
- SLC34A2 (solute carrier family 34 member 2)
- ENGASE (endo-beta-N-acetylglucosaminidase)
- SF3B6 (splicing factor 3b subunit 6)
- FAM234B (family with sequence similarity 234 member B)
- EPB41L3 (erythrocyte membrane protein band 4.1 like 3)
- PTTG1 (PTTG1 regulator of sister chromatid separation, securin)
- RBM6 (RNA binding motif protein 6)
